Organism: Mus musculus
Source: Enrichr library HDSigDB Mouse 2021
Set type: gene signatures collected for Huntington's disease research
Resource: https://www.hdinhd.org/

Genes (34):
Atf3, Cav3, Ccr5, Cdc34, Cebpa, Cebpb, Cenpb, Cftr, Chrna2, Clu, Col5a2, Dlgap4, Ecpas, Eda, Emd, Ereg, Inhbb, Jade3, Krt15, Mapk8, Med13l, Mpped1, Msr1, Pim1, Ptpru,
Pvt1, Rpia, Sema3f, Slc35a2, Smn1, St6galnac6, Syt17, Tspoap1, Usp11

Gene set: CA1 Enriched Genes Compared To CA3 PMID15306126
Study: PMID:15306126
